Organism: Homo sapiens
Source: Enrichr library LINCS L1000 Chem Pert
Set type: genes differentially expressed after treatment with a drug or compound
Resource: https://clue.io/

Up-regulated or higher (161):
A2M, ABHD4, ACKR3, ACSF2, AGR2, APOD, AQP1, ATP9A, BNIP3L, C1orf54, C1QB, C1S, CA12, CALCOCO1, CARMIL1, CBLB, CCNG2, CCPG1, CDK19, CEBPA, CELF2, CFD, CGA, CLU, COL1A2,
COL21A1, COL2A1, CPA3, CRYAB, CYFIP2, DAG1, DDR1, DDR2, DHRS3, DKK3, DST, EFEMP2, EFNA1, EPAS1, ERBB2, ERBB4, FAM13A, FBLN1, FBLN2, FCGRT, FLT1, FOXO4, FTH1, GABARAPL1, GATA3,
GBP2, GJA1, GLUL, GOLGB1, GPC3, GPNMB, GPRC5B, GPX3, GSN, GUSBP3, H1-2, HBP1, HEY1, HILPDA, HLA-E, HOXA5, HPGD, HSPB8, ID4, IFITM1, IGF1R, IGFBP3, IGFBP5, INSR, IRF9,
ITM2A, JAM3, KCNJ2, KDM3A, KIF2C, KLHL24, KRT19, LAMB2, LOC100272216, LRRC1, LTBP1, LXN, MAGED2, MATN2, MFAP5, MINDY1, NAV2, NDRG1, NISCH, NOTCH3, NPIPB3, NR3C1, NRCAM, NUCB2, NUPR1,
ORAI3, P4HTM, PBX1, PBXIP1, PDCD4, PDLIM1, PERP, PGGHG, PIK3IP1, PIK3R3, PLBD1, PLCB1, PLPP3, PLXNB2, PNRC1, PRSS23, PTN, QPCT, QPRT, RARRES1, RASGRP1, RCN1, RETREG1, RGS5, RPL31,
RPS27L, S100A4, SAT1, SEMA3B, SERPINF1, SLC16A4, SLC2A3, SLC5A3, SLC7A7, SLCO2A1, SMAD3, SOD2, SPARCL1, SPATA20, STC1, SULF1, SULT1A1, SULT1C2, SYNE2, SYNM, SYNPO, TLE2, TRAK1, TSC22D3, TSKU,
TTC39A, UCP2, VAV3, VWA5A, VWF, WDR45, WDTC1, XIST, YPEL5, ZNF91, ZSCAN18

Down-regulated or lower (110):
TUBA4A, SRM, DKK1, TNC, PLK1, PRSS2, PNP, VRK1, CSTA, PRSS3, S100A2, NME1, TFDP1, UAP1, LBR, GALNT3, NAV3, F3, RANBP1, TRIP13, CDC20, PPAT, ADRB2, IER3, GART,
PHLDA1, CSE1L, EGR1, NRGN, EREG, MPHOSPH6, CTPS1, CCNA2, FAM216A, GINS2, CDK4, LTF, TACC3, ENO1, EZH2, MMP7, DUSP6, FOSL1, ID1, DKC1, DBF4, CDC6, SIGMAR1, VSNL1, SDC1,
UBE2S, GINS1, THBS1, SLCO1B3, DTL, MYC, SEH1L, TMEM158, ID2, DUSP4, NOLC1, PUS7, JPT1, ABCE1, ALDH1A3, PSPH, FGFBP1, ANXA3, SLPI, MCL1, G3BP1, NOP16, MCM6, PSMG1, BDH1,
MCM10, SERPINE2, SERPINE1, TK1, DDX21, CYP1B1, RRM2, CDC25A, NPM3, CDCA4, MCM4, RFC2, PCNA, FEN1, ODC1, GLIPR1, KIF14, BOP1, POLR1G, MYBL2, SACS, PPIF, RRS1, PHLDA2, RXYLT1,
CALD1, KIF20A, PAICS, MELK, PRKCA, NOP56, EIF4EBP1, DUSP7, CCN1, SNAI2

Gene set: LJP005 MCF10A 24H-geldanamycin-1.11
